Set: BC-75-FA82_10uM
Species: Homo sapiens
Database: Harmonizome dataset NIBR DRUG-seq U2OS MoA Box Gene Expression Profiles
Description: Dose=10uM, (3S,14R,16S)-16-[(1R)-1-hydroxy-2-{[3-(1-methylethyl)benzyl]amino}ethyl]-3,4,14-trimethyl-1,4-diazacyclohexadecane-2,5-dione, beta-Secretase 1 (BACE1) Inhibitors targeting BACE1 (Novartis, 25163982)
Link: https://pubchem.ncbi.nlm.nih.gov/compound/25163982
Set type: drug perturbation
Association: gene-drug perturbation associations by differential expression of gene following drug perturbation
Measurement: gene expression by RNA-seq

Increased expression (267):
ITM2C, EIF4EBP1, SQSTM1, FTL, GRN, S100A6, TRIB3, UPP1, MT2A, SLC3A2, DHCR7, PHGDH, CTSD, HMGA1, DDIT4, UBC, CD59, FASN, MFGE8, FADS2, GALE, BLVRB, RNF145, MFSD2B, SCD,
RPL28, RPS5, RABAC1, GDF15, ITGA3, ITGB5, MVD, RPL18A, NT5DC2, P4HB, VGF, C12orf57, SNRPD2, MBOAT7, GRINA, NUPR1, APEH, NOP53, PYCR1, RNASEK, KIFC3, RPS18, IL18, SCAND1, HS1BP3,
TGM2, PLPP2, LAMTOR4, PDLIM4, GNG5, ECI1, CD63, TOM1, PPIB, COX6B1, QPRT, RPS27, DDOST, SHMT2, SLC1A5, SEC61A1, PCK2, GPX4, YIF1A, SSR4, MYDGF, PHC2, MRPL13, TIMP1, NNMT,
VAT1, RPL37A, TRIML2, SMIM29, SFTPA2, ETV4, ATP6V0B, CORO1B, LMBR1, C11orf68, FDFT1, CTSB, ECH1, SLC52A2, CIB1, NDUFA3, SPNS1, PMEPA1, KRT18, VAC14, ZNF114, TNNI3, C19orf33, BAX, UBXN6,
UBXN1, DNPH1, SDC4, SHANK3, HEXA, NT5DC4, ALKBH7, FKBP2, ZNF316, DDIT3, ATP6V0D1, EIF3G, A2M, SH3D19, CHAC1, RPS15, ZYX, MVP, FAU, PHLDA3, LSR, RPL18, PIH1D1, RHOF, ADGRE5,
CEBPB, DPP7, LTBR, RHOG, FAM174C, MRNIP, CST3, TSC22D4, LAMA1, ATF4, DMKN, ABTB1, SLC2A6, MAGED2, ATP5F1D, TSPO, SLC25A6, MYL12B, SNX8, CTU2, TMEM147, LAMP1, MZT2B, SIRT2, PRDX5,
PKN1, CHPF, FTH1, CLCN7, HDAC5, GLRX, ASAH1, KISS1, MZT2A, DPM3, PRAF2, GABARAP, TRIM47, RPS19, LINC02762, PIGT, TRAPPC6A, MRC2, AGTRAP, VPS28, SPSB3, ERP29, SELENON, RPS2, FDPS,
CLPTM1, MS4A15, GSN, CTSA, DHCR24, MAF1, FAM50A, MAFG, SLC67A1, IKBKG, CTU1, RNASEH1, HSD17B14, MRPL34, LGALS3BP, AVPI1, ABHD14B, PPWD1, CCL3, MAP2K2, CD151, MICOS13, ETV5, OSCAR, PLEC,
JUND, SESN2, TAF10, MPG, ACTN4, TXNRD2, DNMBP, EGFL7, FAAP20, A1BG, CD276, PPP1R15A, TRIP6, ACSS2, RPL38, EPHA2, PLEKHF1, ARL2, CDK2AP2, SP140, SAT2, PCSK1N, NPC2, VEGFB, SSC4D,
GET3, UBL4A, MOGS, NOXA1, FLNA, CDC42EP1, TNFRSF12A, MLST8, BCL2L1, IFI30, SYTL1, RFNG, SH2D5, CYSTM1, PPP1R16A, ABHD14A-ACY1, CNFN, LYPLA2, MMS22L, TNFSF9, GSDMD, PAQR4, SF3B6, TBC1D10C, HM13,
CD22, EMP3, CCN3, TMEM208, YDJC, CNPY3, PHF24, NPDC1, MXD4, RGL2, ELOVL4, DAD1, CATSPER1, MT1E, CSTB, MYO1E, NAB2

Decreased expression (310):
RRM2 JPT1 TPM1 TUBA1B BIRC5 CPA4 STMN1 EDN2 TUBB4B CALM2 PCLAF DHRS2 PFDN1 POTEF CDKN3 PGK1 CDCA3 XRCC6 PDLIM1 DYNLL1 MARCKSL1 CLPTM1L RBM3 RAN TMSB4X
HNRNPD TUBA1C FSTL1 HNRNPAB ACTG1 CENPM NPPB TSLIG3A SNRPG ANXA2 PRDX1 BMP4 WNT11 SLC25A21 KTN1 TUBB CHCHD2 P4HA2 LDHA MAGED1 RPS20 TOP2A CCT6A TUBB2B MELK
ATP5PF TFDP1 CYCS COTL1 CENPF RPS23 COPS9 NDUFB2 VPS72 WDR54 ID1 FKBP3 CBX1 CENPX CSE1L RBFA HJURP RPS27A ITGAE COX7C S100A10 PPM1D KDM5B TAF11 CCNA2
RPS4X MCM3 EIF3B NUDT16L1 RPL6 CKS1B TUBA1A ADD3 SNRNP25 PTTG1 PRELID1 AKR1B1 HNRNPA1 YBX1 SNX5 CNN3 TAF7 SIVA1 FAM171A1 KIF23 YWHAH MRPL33 SRSF9 TYMS ARL6IP1
ERH DTYMK PGRMC1 UQCRQ SOD1 RBP1 ZWINT KRT10 CXCL14 TOMM7 TACC3 ANP32B PSMD2 RNPS1 NME1 ZMIZ1 NUP85 CCT5 COA4 SRSF3 GFM2 PPIA PSRC1 TFRC MRPL9
DYNLL2 AURKA CNN1 BCL2L11 SPAG5 HINT1 FEN1 STAU1 CCNB2 TPX2 HNRNPDL HNRNPA2B1 DNM1L PIP4K2A ANAPC11 CCT4 SRP14 PIF1 ATP5F1B MYBL2 NREP RPA3 POLR3K TMEM106C SLC39A10
KIF20A CAPZA1 HMGB3 TGFBI MRFAP1 COX7A2 NDUFS6 PLCXD1 PPP1R14C PRDM2 ATP5MC3 COX6C RNF11 BTBD10 SAC3D1 NDN HIGD1A SPTY2D1 NPM1 PHF19 TXNL4A PRC1 PSMB5 MRPL49 RAB5C
XPO1 UBE2C WBP11 CCDC74B GNB1 CDCA8 CGGBP1 YWHAG GINS2 PDZD11 CSDE1 NMT2 SRI SOCS1 YWHAQ MRPL44 HSBP1 UBA2 RHNO1 PCNA PHYH WDR33 MAGEA1 MTCH1 UBE2D1
SFPQ RANBP1 ELAVL1 SKA2 CRABP2 KMT2E AKT3 JPT2 PAFAH1B2 TNS3 CDKN2D LDHB C12orf75 RPL23A AGAP6 PSMA4 CHML SIK2 CLNS1A KIAA0232 DCBLD1 PSMA1 HSP90AB1 PPM1G RPL12
NBEAL1 CKAP2L BORCS8 UFD1 MYH10 ARID1A SLBP VOPP1 NCOR1 HADH ARHGAP5 SACK1D CALM1 FUNDC2 RPS8 DCUN1D5 CDC42 GINS1 NUP62 PSMG2 PLCE1 FAF2 SPARC HMGN1 SUMO2
EEF1AKMT2 DDX5 NDUFS3 NAE1 ATP5MF RNF26 SLC30A9 LGALSL KIF4A PARP2 AKIRIN1 EIF2B5 ACTL6A PSMB1 SNAP47 GPSM2 EEF1A1 NIN HNRNPC SDR39U1 C1orf122 PARK7 TUBG1 RPL32 PGAM4
NFIB PDZD2 DPH3 RPL34 PRDX3 MOB3B UNC119B MRPS10 UBE2K APOLD1 TPGS2 RPL23 GID8 ZBED11 GNL3 BZW2 CCNE1 SLC12A7 MAGEA4 OLA1 PCMT1 MRGBP TCP11L1 PPP1CC GPN1
C8orf88 USP1 SDHA COXFA4 PPP4R1 SEPHS1 QSER1 DDX17 ZNF426 PTMA
